Organism: Homo sapiens
Source: Enrichr library LINCS L1000 Chem Pert
Set type: genes differentially expressed after treatment with a drug or compound
Resource: https://clue.io/

Up-regulated or higher (49):
- NR0B2 (nuclear receptor subfamily 0 group B member 2)
- MELK (maternal embryonic leucine zipper kinase)
- GTF2H2B (general transcription factor IIH subunit 2B (pseudogene))
- NOTCH1 (notch receptor 1)
- EPB41L3 (erythrocyte membrane protein band 4.1 like 3)
- CCND1 (cyclin D1)
- PLCE1 (phospholipase C epsilon 1)
- SYTL2 (synaptotagmin like 2)
- CUL9 (cullin 9)
- CETN1 (centrin 1)
- CNOT8 (CCR4-NOT transcription complex subunit 8)
- ARHGEF3 (Rho guanine nucleotide exchange factor 3)
- CD44 (CD44 molecule (IN blood group))
- HSP90B1 (heat shock protein 90 beta family member 1)
- LAP3 (leucine aminopeptidase 3)
- CLN3 (CLN3 lysosomal/endosomal transmembrane protein, battenin)
- IGHM (immunoglobulin heavy constant mu)
- DICER1 (dicer 1, ribonuclease III)
- CD81 (CD81 molecule)
- CAV1 (caveolin 1)
- PHGDH (phosphoglycerate dehydrogenase)
- HIGD1B (HIG1 hypoxia inducible domain family member 1B)
- IFNGR1 (interferon gamma receptor 1)
- DVL1 (dishevelled segment polarity protein 1)
- IL6ST (interleukin 6 cytokine family signal transducer)
- HOMER2 (homer scaffold protein 2)
- C6orf62 (chromosome 6 open reading frame 62)
- C5 (complement C5)
- EDA (ectodysplasin A)
- DOCK6 (dedicator of cytokinesis 6)
- GRN (granulin precursor)
- CNMD (chondromodulin)
- ZNF148 (zinc finger protein 148)
- ITGB4 (integrin subunit beta 4)
- PTK2B (protein tyrosine kinase 2 beta)
- IFI44L (interferon induced protein 44 like)
- HSPH1 (heat shock protein family H (Hsp110) member 1)
- UTP14A (UTP14A small subunit processome component)
- PHKB (phosphorylase kinase regulatory subunit beta)
- AFF1 (ALF transcription elongation factor 1)
- HDGFL3 (HDGF like 3)
- CCL25 (C-C motif chemokine ligand 25)
- TLCD3A (TLC domain containing 3A)
- ADH5 (alcohol dehydrogenase 5 (class III), chi polypeptide)
- ZNF586 (zinc finger protein 586)
- HLF (HLF transcription factor, PAR bZIP family member)
- CNOT3 (CCR4-NOT transcription complex subunit 3)
- HAVCR1 (hepatitis A virus cellular receptor 1)
- FAM131B (family with sequence similarity 131 member B)

Down-regulated or lower (28):
CLN3, ARPP19, NPRL2, APPBP2, ZSCAN12, HROB, ATP6V1D, HLA-DMA, NPRL3, ZSCAN16, EYA2, ZYX, DAXX, OXCT1, LPGAT1, ZZEF1, ATP2B1, FBXO38, AMDHD2, MYCBP2, GATA3, SKIC2, EGFR, GNA12, POP4,
IFNA14, ARHGAP25, SCP2

Gene set: CPC009 A375 6H-BRD-K40373196-10.0
